Organism: Homo sapiens
Source: Harmonizome dataset LINCS L1000 CMAP Signatures of Differentially Expressed Genes for Small Molecules
Set type: small molecule perturbation
Association: gene-small molecule associations by differential expression of gene following small molecule perturbation
Measurement: gene expression by L1000 assay

Increased expression (84):
- CYP51A1 (cytochrome P450 family 51 subfamily A member 1)
- VEGFA (vascular endothelial growth factor A)
- SCNN1A (sodium channel epithelial 1 subunit alpha)
- LAMTOR3 (late endosomal/lysosomal adaptor, MAPK and MTOR activator 3)
- DDIT4 (DNA damage inducible transcript 4)
- RPS27L (ribosomal protein S27 like)
- CD24 (CD24 molecule)
- HNRNPD (heterogeneous nuclear ribonucleoprotein D)
- SREBF2 (sterol regulatory element binding transcription factor 2)
- HMGN5 (high mobility group nucleosome binding domain 5)
- THBS2 (thrombospondin 2)
- SEC61B (SEC61 translocon subunit beta)
- HMGCS1 (3-hydroxy-3-methylglutaryl-CoA synthase 1)
- MXI1 (MAX interactor 1, dimerization protein)
- PDGFRL (platelet derived growth factor receptor like)
- WIPI1 (WD repeat domain, phosphoinositide interacting 1)
- FASN (fatty acid synthase)
- CCNG2 (cyclin G2)
- RAD9A (RAD9 checkpoint clamp component A)
- HMGCR (3-hydroxy-3-methylglutaryl-CoA reductase)
- PRUNE2 (prune homolog 2 with BCH domain)
- SCPEP1 (serine carboxypeptidase 1)
- NUPR1 (nuclear protein 1, transcriptional regulator)
- ADIRF (adipogenesis regulatory factor)
- CDKN1B (cyclin dependent kinase inhibitor 1B)
- MICB (MHC class I polypeptide-related sequence B)
- EBP (EBP cholestenol delta-isomerase)
- TUBA1A (tubulin alpha 1a)
- SQSTM1 (sequestosome 1)
- FADS1 (fatty acid desaturase 1)
- SSR4 (signal sequence receptor subunit 4)
- TSC22D3 (TSC22 domain family member 3)
- TMSB15A (thymosin beta 15A)
- INSIG1 (insulin induced gene 1)
- ZNF91 (zinc finger protein 91)
- APOA1 (apolipoprotein A1)
- CLGN (calmegin)
- CDH1 (cadherin 1)
- H1-2 (H1.2 linker histone, cluster member)
- LDLR (low density lipoprotein receptor)
- MT1F (metallothionein 1F)
- HERPUD1 (homocysteine inducible ER protein with ubiquitin like domain 1)
- GULP1 (GULP PTB domain containing engulfment adaptor 1)
- MAN1A1 (mannosidase alpha class 1A member 1)
- NEAT1 (nuclear paraspeckle assembly transcript 1)
- RRAGD (Ras related GTP binding D)
- ARF1 (ARF GTPase 1)
- QPRT (quinolinate phosphoribosyltransferase)
- FHL1 (four and a half LIM domains 1)
- DAZAP2 (DAZ associated protein 2)
- ABAT (4-aminobutyrate aminotransferase)
- PCSK5 (proprotein convertase subtilisin/kexin type 5)
- H2BC5 (H2B clustered histone 5)
- TNNT1 (troponin T1, slow skeletal type)
- NEU1 (neuraminidase 1)
- PER1 (period circadian regulator 1)
- TMT1A (thiol methyltransferase 1A)
- CD99 (CD99 molecule (Xg blood group))
- LPIN1 (lipin 1)
- DDIT3 (DNA damage inducible transcript 3)
- TOB1 (transducer of ERBB2, 1)
- MSMO1 (methylsterol monooxygenase 1)
- CREB3L2 (cAMP responsive element binding protein 3 like 2)
- FDFT1 (farnesyl-diphosphate farnesyltransferase 1)
- DHCR24 (24-dehydrocholesterol reductase)
- DHCR7 (7-dehydrocholesterol reductase)
- NSDHL (NAD(P) dependent 3-beta-hydroxysteroid dehydrogenase NSDHL)
- IDI1 (isopentenyl-diphosphate delta isomerase 1)
- TXNIP (thioredoxin interacting protein)
- CARHSP1 (calcium regulated heat stable protein 1)
- FADS2 (fatty acid desaturase 2)
- CETN2 (centrin 2)
- CDKN1A (cyclin dependent kinase inhibitor 1A)
- DDAH2 (DDAH family member 2, ADMA-independent)
- OSR2 (odd-skipped related transciption factor 2)
- SARAF (store-operated calcium entry associated regulatory factor)
- CRIP2 (cysteine rich protein 2)
- HBP1 (HMG-box transcription factor 1)
- ACKR3 (atypical chemokine receptor 3)
- IGFBP5 (insulin like growth factor binding protein 5)
- SCD (stearoyl-CoA desaturase)
- DPP4 (dipeptidyl peptidase 4)
- SQLE (squalene epoxidase)
- DNAJB9 (DnaJ heat shock protein family (Hsp40) member B9)

Decreased expression (74):
PLK2, RRS1, PPARG, CKLF, SEMA3C, MAT2A, NACC2, ENC1, ACTN1, PSMG1, CEBPA, PTGS2, TRAPPC4, POLR1G, PLAC8, CDC25A, PDCD2, ITGB2, FOSL1, EPHA2, CX3CR1, GART, EED, KRT17, INPP1,
PRKCA, DUSP7, MSH6, WDR3, TLCD3A, GNG11, SERPINB5, RGS2, ABCC3, SRSF7, CA2, FABP5, MTCL1, DUSP6, PRKAR2B, IER3, GATA2, MET, DUSP4, SRGN, HOMER1, SORL1, DIMT1, FHL2, TLE1,
ADORA2B, S100A2, PNO1, BTBD3, ATP1B1, SPRY2, CSK, TM4SF1, NOP16, AQP3, SRC, ABCE1, TSPAN8, CTSZ, PI3, MYC, NUP62, PCNA, TFPI2, ADO, SNAI2, SFN, EGR3, RRP1B

Gene list: BRD-K14618467_-666_HT29_6.0_h_10.0_um
